ivermectin-2051
Homo sapiens, Harmonizome dataset CMAP Signatures of Differentially Expressed Genes for Small Molecules

Set type: small molecule perturbation
Association: gene-small molecule associations by differential expression of gene following small molecule perturbation
Measurement: gene expression by microarray

Increased expression (97):
ALDH3B1, ALOXE3, ANK3, ANKFY1, ANXA10, ARSB, ASPH, ATOSB, BAX, BAZ1B, BEGAIN, BMP1, C1R, CACNG4, CASP1, CASP2, CCL20, CCNG2, CD40, CDC42EP2, CDK9, CDKL3, CHAC1, CHST4, CLCN7,
CNPPD1, CREM, CUL7, DEPP1, EGR1, ETV5, FLI1, FZD8, FZR1, GAST, GPR107, GPR137, GPR4, H6PD, HOMER3, HOOK1, HOXC4, INPP4A, KIF22, KLF3, KRT17, KYNU, LIME1, LINC00260, LYL1,
MACO1, MAGEA6, MAPK14, MAPT, MBTPS2, MCCC2, MCTP2, MTUS1, MXD4, MYCL, MYOC, NAB2, NADK, NCOA2, NOTCH4, NUPR1, OXLD1, PARVB, PGPEP1, PLEKHB1, PLEKHF1, PML, RAPGEF5, RGS4, RPS4Y1,
SAFB2, SLC30A5, SLC7A11, SOCS6, STON1, STS, SYT17, TBC1D30, TENM4, TIMM50, TM2D1, TMEM259, TMEM53, TMF1, TRIB3, TRIM29, TSC22D3, WDFY3, WIZ, XRCC4, ZBTB22, ZNF223

Decreased expression (98):
HYI, FEM1C, BRIP1, FBXW12, ZNF580, TCTN1, GLTP, TMEM165, MYBBP1A, UNKL, ZNF276, TBL3, PLCB3, NRSN2, HYMAI, PLEKHM2, CCS, TEDC2, RPUSD2, FOXC1, NALF1, NHLRC2, CCDC85C, ITGB2, GUSBP3,
NDRG4, SLC39A1, DGKZ, PECR, DENND5B, NRGN, PARPBP, ZMAT5, TUBA3C, PIM2, DPM3, GLI3, PLEKHA6, EDC4, FAM193B, ZNF324, EPPK1, REXO4, IL7R, NEAT1, PALS2, PLA2G15, TGS1, DNAL4, MAN2B2,
ETV4, ENDOG, CRYBB2P1, PAQR3, PIBF1, POLR3D, BDNF, CHEK2, TM7SF3, LINC00339, TUBB2B, ORAI3, SDC3, SCML2, BEX4, RMND1, HAUS6, AGPAT3, SPSB1, EPN3, ZNF813, H2BC11, DIP2A, NOL12, AFAP1,
ATP10D, TRPM4, FUT1, PPAN, PDE1C, WDR3, CD70, POLR1B, FKBP1B, MFSD11, NAGPA, NUBP2, HIRA, ANKRD27, RUSC2, UGGT2, KRT8P12, GTF2F2, RFWD3, DNAJC13, PYCR3, WNT10B, SIX1
